Organism: Homo sapiens
Source: Harmonizome dataset LINCS L1000 CMAP CRISPR Knockout Consensus Signatures
Set type: gene perturbation
Association: gene-gene associations by differential expression of gene A following perturbation of gene B
Measurement: gene expression by L1000 assay

Increased expression (249):
S100P, PCNA, NIBAN1, CYP1B1, S100A9, CHI3L1, LTF, LSM5, S100A8, CAV2, CTSH, TNFAIP8, CXCL8, AZGP1, CCL20, ALDH1A3, STEAP1, PLBD1, CYBB, POSTN, IFI30, TYROBP, ALOX5, ITM2A, LYZ,
SCRG1, CD58, G0S2, ALOX5AP, IFT25, PENK, PLOD2, PDGFC, CITED2, SMARCD3, KRT23, MNAT1, FCER1G, ADAM9, TGIF1, ITGAV, COXFA4, HAT1, TPD52L1, PPIC, NKX3-1, SRGN, BIN1, SERPINF1, TCN1,
SNRPG, AGT, ITGAM, COL3A1, UQCR11, SYNM, S100A10, LCN2, NACC2, MS4A3, HOMER1, TNFAIP6, MDFIC, RPS27L, LY96, PTGER3, COL15A1, WASHC4, TIMP1, TYMS, SOD2, GOLM1, MNDA, FGF13, CHRDL1,
MORC4, PLAAT4, CAV1, SOX9, VSIG4, FGG, PFDN4, TRIM13, APOD, MYO1C, TSPO, CNIH1, LRIG1, CHI3L2, TMEM126B, TIMM9, TBC1D31, C1orf54, MCUB, GALNT12, PTGIS, SRD5A1, DES, LIPT1, AQP9,
AKR1C2, CD163, ACSL1, NME5, KCTD12, NPM3, ZFP36L1, NEK7, DKK1, METTL5, S100A12, MAF, CFB, NR3C1, SLC38A6, EFEMP1, UQCRQ, VEGFA, TMSB15A, CKS2, NMB, TGM2, ME1, ANXA1, MYBPC1,
KLK6, NDUFAB1, HOXA10, RAMP1, TMEM258, DNAJC15, ALDH1A2, MYL12A, ABHD6, CLC, SORBS1, PSMA2, CAPZA2, CRIPT, NPC2, PSMD14, IFI6, SMYD2, COX7A1, HSPE1, NIPSNAP2, RESF1, ZBTB18, FPR1, GATA6,
ANXA3, TRIP6, S100A11, EMP3, ANKRA2, GPNMB, CCND2, MYL12B, HSD11B1, SELENOW, CSGALNACT1, TMED5, CYTL1, LMO2, TRIB3, ATP5MJ, PDP1, CFD, C5AR1, HIGD1A, SERPINE2, GAS1, PHF11, LYPD1, PRKCB,
MS4A4A, CTBS, MXRA7, CDC37L1, NDUFB6, SLC5A6, CADPS2, SMAD3, CHCHD2, GTPBP8, YPEL5, SAR1B, NDUFA3, COX7B, DHRS3, NKX2-2, DSE, ABCC4, F13A1, CNN3, UXT, FASTKD3, NRBF2, SNAPC5, SELENOF,
MPHOSPH6, SEC61G, MBNL2, BIK, GPR183, TMEM231, TPSAB1, ALG5, APOC1, DPM1, ERGIC2, BPIFA1, AZF1, YAP1, SOX11, MAFB, ARPC5, KMO, CRLF1, CALHM2, GALNT7, CD14, KRCC1, CNN1, GLRX2,
SLC1A3, LY6G6D, F3, SATB2, APOBEC3G, ITGA5, PTGES, CAB39, UAP1, FCGR2A, SLC24A3, MMP9, CENPU, BAG2, RPA3, ELOVL5, FBXL5, FBXO3, AP3S1, SNUPN, CIAO2B, RGS10, CTSG, USP6NL

Decreased expression (250):
MAP7, MAL, XPO7, PEG10, CHGB, CDH1, SDC1, CXADR, CXCL14, CADM1, L1CAM, RPS4Y1, HEY1, TNS3, DACH1, RFTN1, ID1, KRT5, SIK1, NPTX2, JCHAIN, KRT14, KDM5D, STMN2, PELI1,
EHD3, U2AF1, CHGA, ETFB, NAV2, CLTB, MMP11, BLTP2, PCSK1, MYH10, SFRP1, TP53I3, PCSK1N, COL18A1, COPS7A, TBX3, PRSS3, PALLD, CASP10, TCIM, WFDC1, KRT6B, STK10, ZNF331, CLCA4,
LPIN1, DSG3, ZNF185, HOXB6, SPRR1B, DLST, NFASC, COL4A5, RAI14, KRT6A, ID3, KLF6, SUSD4, EIF1AY, THY1, NEAT1, PI3, FBP1, EXT1, ALDOB, DNAJB6, DNAJC12, SGCE, WARS1, ECM1,
MUC2, COL7A1, COL4A6, PDLIM2, TFF1, S100A14, SLC47A1, IFI27, BMP2, DDX3Y, FST, TUBB2B, ESR1, EDNRA, INA, SWAP70, AEBP1, VIM, SCG5, GPM6B, PODXL, OLFML2A, SLC39A8, SNCA, PLXNC1,
GJA1, TPD52, TM4SF1, LAMB1, GCG, MEN1, MT1E, NID1, INSM1, S100A2, CXCL9, RRP12, RGS5, BAMBI, BCAT2, PFKM, SPINK2, FCGBP, MXRA5, BAX, DEPP1, EEF1A2, ESRP1, PPL, NDRG1,
MCOLN1, PNMA8A, PLAU, PIK3CD, BEX3, OXA1L, DDR2, GNAS, ZFP36L2, SERPINB6, PLS3, GUCY1A1, CTSZ, CALD1, SPINT2, BPHL, MFAP2, FGFBP1, LDOC1, ERAP2, IGFBP4, GPX3, COL4A3, ACTN4, UNC13B,
BST2, FOLR1, GALNT14, AQP3, ADAMTS1, SPOCK2, KRT16, RET, NEBL, CCN2, S100A7, RAB11FIP1, PIP5K1B, FAM30A, MAST4, SNHG14, PLXNA2, SPRR1A, SPINK5, CXCL12, CALML3, SHC1, ATP8A1, NVL, CHEK1,
RUNX3, AKAP8L, SGCG, WNK1, ADGRG6, GATAD2A, ATP6V1B2, PBX3, FBLN5, NEFM, AKR1B10, CLEC2B, TIMP3, TAF15, PLS1, DUOX2, TBX2, PDGFD, SCNN1B, DSC2, SOWAHC, SELENOP, RRS1, KRT1, SLC25A6,
HNRNPA0, FARP1, CPM, SPON1, PON3, IL13RA2, ABR, CAPZB, APLP2, LAMP5, ZNF589, GFOD1, MAGEA1, HOXB7, APLP1, PLAT, TXNIP, SUGCT, NCOR2, SLC20A1, PTGER2, ARHGDIA, PTK6, SPINK4, CCDC47,
FASTKD5, SNAP25, LMCD1, JUND, L1TD1, CENPE, PFKL, USP9Y, SCNN1A, RHCG, ADD3, PXDN, SCGN, UBE2G2, MCL1, LRRN3, UTP3, ZC2HC1A, CTBP2, SEC14L1, ADAM28, DHRS2, KPNB1, POU2AF1, CTSE

Set: RPS6KC1
ribosomal protein S6 kinase, 52kDa, polypeptide 1.  (NCBI Entrez Gene Database, 26750)
Link: https://ncbi.nlm.nih.gov/gene/26750
